Screen: Cell-essential genes and growth restrictive genes in RS4;11
Species: Homo sapiens
Database: BioGRID ORCS
Description: Genes with a negative log-fold change are essential in a B-ALL cell line, genes with a positive log-fold change confer a proliferative advantage upon KO in a B-ALL cell line
Cells: RS4;11 (acute lymphoblastic leukemia cell line)
Setup: Timecourse, 14 Doublings
Phenotype: cell proliferation
Library: Human Improved Genome-wide Knockout CRISPR Library (CRISPRn, knockout, Cas9)
Format: Pool, positive and negative selection
Genes scored: 1409
Analysis: MaGeCK
Study: Lalonde ME (2023), PMID 36134452

Hits (1409):
H2AC14, ABCE1, NUDT21, EIF4A3, EEF2, RPL37A, PSMB3, RPL13, CCNK, SPOUT1, PSMA7, DTL, THOC2, RPL8, U2AF1, ESPL1, GPX4, SARS1, ISCU, ATP6V0C, HDDC2, PUF60, AHCY, CDC16, EEFSEC,
DDX10, RPS29, PHF5A, BANF1, UBL5, CDC23, RPS20, RPL15, RAD51, HARS1, POLD1, SMU1, RPS6, RPL23, TUBB, DPAGT1, SNRPA1, IPO11, RPS9, EIF5A, NEDD8, GNL3, AURKB, ADSL, SNRPD3,
CARS1, RPL4, HSPD1, H2BC4, ACTL6A, RPS8, CENPN, H2BC3, RRM1, PPAT, PHB2, RPS14, NHP2, GABPB1, CDC27, MED6, RUNX1, CAD, POLR2L, WEE1, XRCC3, PSMA2, NAMPT, BUD31, H2BC7,
GART, ERH, SRSF2, RUVBL2, RTCB, SNU13, DLD, EIF2B4, UBTF, RPS15, CHEK1, LSM2, CFL1, RCC1, PPP2CA, TUT1, GPN2, DBR1, TONSL, RPL27A, TOMM22, PPWD1, RPS11, TIMM10, KIF23,
SNRPD2, TRAPPC3, H2BC9, NOL6, NUBP2, DUT, TINF2, PRPF38A, TUBA1B, SNRPF, OSGEP, FH, DKC1, POLR3B, RPAP1, SDHC, H2AC17, ANKLE2, CTDP1, RBBP4, RPSA, DHDDS, DTYMK, PSMG4, TXNL4A,
EIF4E, RPS16, PPCS, LONP1, CDIN1, H2BC5, SPC24, RPS4X, PTEN, TYMS, YARS1, RPL7A, ATP6V1B2, LUC7L3, UBE2M, RPS19, GGPS1, USP7, KARS1, RPL27, RPS5, EIF2S3, FPGS, PCNA, DPH3,
PISD, PSMA5, RPS21, POLR2B, UBE2D3, POLR2E, H2AC15, PRIM1, PAK1IP1, DARS1, GMPS, UBE2I, NSF, MOCS3, BUD23, CTPS1, POLD2, MTREX, INTS11, POLR2F, NUTF2, CCND3, ALG1L1P, EIF4A1, RPS13,
TSR2, HSPA8, PLK4, GET3, RAN, POLR2A, GTF2A2, IARS1, ELP3, RPS18, POLR1F, RPL3, RBM39, NFS1, CPSF3, COX6B1, SART3, TAF6, TRMT112, GAPDH, RPL36, VHL, CLP1, MARS1, NRBP1,
CSNK1A1, RPF2, SF3B6, SBDS, ATP5F1B, YRDC, TARS2, RPS3, HSPA9, CNOT3, THG1L, RPL13A, WDR55, EIF3I, STK11, RPP38, BCS1L, NARS1, DYNLRB1, RPL38, SSU72, DONSON, MDN1, SMARCA5, TUBG1,
LTO1, VPS28, HINFP, NMNAT1, NUF2, PMPCB, UBE2S, SNAPC4, TSLIG1, RPS7, VPS25, UTP20, PDPK1, EIF1, BRF2, HMGCL, VMP1, DDX54, GET4, UMPS, WDR33, ACTR10, RPA3, LIAS, MAK16,
ATIC, RPL31, DNM2, PYROXD1, PRPF8, RPP21, ELOF1, DDX47, GTPBP4, UROD, MAGOH, CCT7, MRPL38, POLR3A, ELOC, HJURP, POP4, ATP6AP2, GRPEL1, PRC1, RFC5, NOP56, DHPS, EIF2S1, MTHFD1,
LAS1L, GSPT1, SOD2, KRR1, IMP3, BCCIP, WDR74, SCD, GPN1, PPP4C, EIF6, PAICS, RACK1, HSD17B10, SRP19, PPP2R3C, PPIL1, MRPS21, CBFB, MED20, NOP16, SNAPC2, KAT8, VCP, RPS2,
DHODH, CCT2, RFC4, RAD51C, PCYT1A, RTEL1, SUPT4H1, TRRAP, ABT1, PGD, RPA2, SDE2, AARS1, H2AB1, OTUB1, PES1, SEH1L, NCBP2, NUBP1, PRPF31, IBA57, TTC27, IMPDH2, SUPT6H, FDPS,
PDRG1, PDCD2, RPP25L, PSMA4, HMGCS1, PSMD6, SF3B5, POLR1B, NOC2L, PTAR1, WDR43, TUBE1, RMP64, WDR18, VARS1, RPL10A, DCTN5, SNRNP35, CTCF, LARS1, HEATR1, DIMT1, POLR2C, SASS6, SLC25A3,
YKT6, RPL19, H2AC12, TPI1, POLR2H, RPL37, MCM2, TELO2, ZCRB1, EIF1AD, RPS23, RCL1, SARS2, ARFRP1, PRMT1, CTU1, TXNL4B, OGDH, RBMX, COPS5, LYRM4, OXSM, SRSF1, TUBD1, CENPW,
UTP23, CRNKL1, ATP5F1A, TIMM9, MPHOSPH10, CHAF1B, MAX, NRF1, HSPA5, DYNC1H1, PSMB1, QRSL1, PFN1, COA5, POP7, POP5, TIMM13, BCL2, WARS1, PLK1, SMC6, GMPPB, ATP6V0D1, PRPF4, PHB1,
SRRT, CRCP, RANBP1, MTG2, ARL2, SF3B4, UNC50, DHX16, AAMP, RPL18, RAD50, MAF1, SNRPD1, MED31, HNRNPL, TRIP13, WDR24, GTF3C5, TIMELESS, MAD2L2, CPSF2, HAUS6, COPA, SAP18, DDB1,
NOC4L, CLNS1A, OGT, LRR1, FBL, SNAP23, PGS1, PARS2, CSE1L, CMPK1, RPL7, GUK1, WDR83, DHX33, RNGTT, CKAP5, RPLP2, TBCB, EBF1, PSMB4, POLR2D, MBTPS1, ALG11, PSTK, CHCHD4,
HNRNPK, ATP6V0A2, ALG1, RANGAP1, TPT1, DDX56, MRPL23, DNAJA3, DAD1, MARS2, TUFM, TBL3, CDC7, COQ4, RPLP0, ATP2A2, UBA52, ERCC3, ZBTB11, PWP2, BRF1, SYS1, SUCLG1, CDK1, CPSF4,
PSMD11, TAMM41, FARS2, CDK9, PRPF19, CCT4, GLRX5, AK2, PAFAH1B1, PSMA6, GFPT1, H4C11, RUVBL1, H2AZ1, CDK4, SUPV3L1, CINP, CENPM, LSM7, CHMP4B, GINS2, DNLZ, MAD2L1, CYB5B, MCM3,
AP2S1, SLC4A7, TTC4, COX10, NVL, SSRP1, SMARCB1, CDC5L, MMS19, COA7, LSM10, MRPL47, FAU, DAP3, LSM11, ABCB7, PRPF38B, LIG1, DCTN6, PGK1, TUBGCP2, PRELID3B, POP1, SIN3A, NUS1,
BIRC5, WDR82, RRP12, DDX18, RAB10, SEPSECS, CHMP2A, FAM50A, VMA21, HK2, STX5, IGBP1, RAE1, WBP11, CDC37, ELOB, TBCD, H2AC6, USP9X, INTS3, STX18, HEMK2, GNB1L, MRPL17, LETM1,
EPRS1, NAPA, ATP6V1E1, C19orf53, MAT2A, XPO1, ATP6AP1, EIF2B5, NXT1, FEN1, U2AF2, H3C14, RPL35, TP53RK, WDR12, GINS1, DDX55, MED28, EIF2B3, SMC1A, VPS52, EMC3, RPAP2, MIOS, CDS2,
EFTUD2, DET1, METAP1, NGDN, POT1, TTI1, OIP5, RPE, TOP3A, UBE2N, FDXR, EIF2S2, DNAJC8, POLR1C, RPA1, SNF8, AMD1, UTP4, DDX59, CDC123, ELP6, RBM22, MFN2, EIF2B2, MRPL57,
HDAC3, PCYT2, NAA20, PMF1, YJU2, SF3B3, SLC25A1, PMM2, TFRC, NAT10, CENATAC, XRCC2, MYC, SLC25A12, CYCS, SAE1, ZPR1, ATP5PB, MED14, TWNK, NDUFS7, ANAPC10, XRCC6, CWC22, GRWD1,
PPIE, GEMIN8, PSMD2, DDX39B, MEF2C, LTV1, RPL18A, GOT2, DDX49, PNO1, LSM4, NUDC, NDUFA13, COPB2, ATP5F1D, CDC20, NAA15, EFL1, SUPT16H, FARSB, NDUFS2, MRPS24, CCT3, NUP155, MECR,
UFD1, DDX20, PNISR, DCLRE1B, SS18L2, SCAP, DHX35, PMF1-BGLAP, QARS1, ATP5MF, GABPA, TUBGCP4, H2AC7, EIF3D, STEAP3, PMVK, YJU2B, ORC3, BUB3, PMPCA, MYB, RIOK2, TOMM40, MFAP1, NIP7,
GINS3, NDUFAF7, TAF6L, MRPL41, POLA2, UXT, CSNK2B, ALDOA, PPIL2, MRPL18, GPN3, NELFCD, PTPA, ARIH1, GARS1, RPL35A, MRPL54, CHERP, FNTA, MED11, CIAO2B, SEC61A1, COX4I1, EIF3F, RNASEH2A,
SURF6, EIF3G, DMAP1, ZWILCH, PSMB2, MSTO1, ACO2, NSL1, SSBP1, SF1, SLC19A1, POLR2G, WDR70, ROMO1, TRA2B, DDX3X, UTP6, LIPT2, NCBP1, TAF1C, LRP8, GNL2, DDX51, EIF5, SNRNP25,
PBX1, RPIA, RBM14, ERCC2, URM1, FNTB, CPSF1, TAF1, SLC7A5, SKIC8, RBSN, XRN2, SMARCE1, HCFC1, MRPL21, GTF2E1, USP39, ZRSR2, MED27, COQ3, TRAIP, NCAPG, CDIPT, RPS24, SLC5A3,
H2AC11, GCLC, YARS2, MRPL34, WDR1, RBBP6, WDR48, CDT1, EIF3A, NFU1, CIAO1, PPA1, TRNAU1AP, NRDE2, MED23, CRLS1, MRPS9, MRPL10, HNRNPM, INCENP, TPRKB, SPCS3, PPCDC, SNRPB, MLST8,
HSD17B12, RTN4IP1, WDR59, OAZ1, OGA, HUWE1, SAP30BP, CDC26, ATP6V1A, MRPS25, ZWINT, WDHD1, NELFB, RAD51D, KANSL2, ANAPC2, WDR3, POLR3H, STEEP1, H2AC20, SNRNP40, XAB2, YY1, SFSWAP, CSTF3,
MDM4, RNF113A, MTIF2, SMC2, GPS1, NDUFA2, MANF, EXOC5, MTG1, ZBTB35, DHX9, SAMM50, AIFM1, PKMYT1, SLC35B1, DCTN2, ANAPC4, SUPT5H, CTR9, ARMC7, EIF4G1, NCAPD2, MVD, POLR1H, MARCHF5,
EP300, NUP93, DLST, TMEM258, CFAP298, NOP9, NDUFV1, PRPF6, ATF4, SDHA, PSMD3, UQCRC2, SNW1, PAX5, RNF168, GAK, NABP2, PRKCE, NIFK, MRPL53, RBM25, GNL3L, RNF20, CACTIN, RNF4,
ANAPC15, MRPS18A, DYNC1I2, PSMD4, FLCN, GEMIN5, AUH, H3C4, URB2, PFAS, NLE1, AARS2, PABPN1, DCTN3, NDUFB7, RPLP1, GBF1, ARCN1, CIAO3, METAP2, POLRMT, VBP1, PPAN, MRPL55, ZMAT2,
CDC40, PDSS1, ECD, TFAM, NCAPH2, PRPF18, CENPA, ZC3H18, RICTOR, H2AX, DHX8, CDK6, LAGE3, ATP5MG, COPS4, MRGBP, ATP5F1C, TAF1D, H2AC18, POLA1, AIRIM, SLC2A1, EXOSC7, HYPK, TEDC1,
GTF2H1, RPL28, STRIP1, TRIAP1, BRD4, MRPS27, DOHH, COPS8, POLR1E, RPAIN, VMA22, ILF3, TRMT5, NDUFS8, PRELID1, SRBD1, COASY, RPTOR, NUP85, HSCB, HNRNPH1, ARID1A, SMS, HAUS1, TNPO3,
SNAPC1, TSR3, XPOT, FBXW11, DGCR8, RAD9A, CENPO, MYBBP1A, IK, MRPS16, NOL12, TSR1, NHLRC2, NKAP, HYOU1, PELO, LARS2, WDR77, ELAC2, ANAPC1, NDUFA3, PPP1R12A, IPO13, PHF12, MCM7,
AFG2B, NELFA, TCF3, EIF1AX, UBA1, PAF1, TIMM22, KCTD5, MRPL28, TRAPPC5, PPP1R15B, MED22, PPP1R8, XPO5, NOP2, COPG1, DDX41, TKT, NDC1, GPKOW, WDR46, DNAAF5, VARS2, TADA2B, DCPS,
EXOSC5, HAUS7, SNUPN, COX5A, PNN, SRCAP, COX20, IMP4, SMC4, ALG2, USP5, RBBP5, WDR75, ATP5PD, MED26, SUGP1, PCID2, POLR2I, PDCD11, AQR, NDUFAF8, MTOR, COX11, SETD1A, PPP2R2A,
NOP58, UPF1, NIPBL, POLE, EIF3B, LSM12, HTATSF1, AP2M1, DAXX, NAA50, MCRS1, SRSF7, TRUB2, SLC39A7, SMC5, ZNF574, ELP1, UBE2L3, COG7, EEF1G, SRD5A3, GFER, ANAPC5, PREB, PFDN5,
DNAJA1, DDX11, ASCC3, RINT1, TTC1, ATP6V1F, COQ5, DDX27, GTF3C2, CDK11A, ENO1, PTPN23, COG3, VPS18, ISG20L2, SYF2, PSMG2, PLRG1, VPS16, CAPZB, DNMT1, ATP6V1H, SUPT20H, CNOT1, SINHCAF,
EMC4, SLC3A2, TOPBP1, CENPP, MCM3AP, SNRPC, SYVN1, TICRR, RGP1, NDUFA11, TEDC2, XRCC5, ABCF1, NUMA1, MRPL43, BMS1, DNAJC17, GATB, CIT, RTF2, DR1, TRMT61A, SLC16A1, SEPHS2, NPLOC4,
PRORP, TAF12, CHMP6, COG1, DICER1, NDOR1, TACC3, MRPL27, DARS2, NOB1, ZEB2, ATP6V1G1, HGS, NPAT, H3C2, MRPL35, DNAJC11, CMTR2, RFC2, NUP88, FASTKD5, AFG3L2, NDUFC2, EIF4G2, TAF2,
KDM2A, DCTD, PDSS2, HAUS4, MCM6, FANCD2, MLLT1, TAFAZZIN, NUFIP1, FARSA, RAD51B, MAU2, KANSL3, PTBP1, KIN, SBNO1, PNKP, FECH, MRPL4, ARPC4, GTF2A1, VRK1, PRKAR1A, MRPS18B, BOP1,
MRPL44, RRP7A, TBP, ACLY, SRSF6, RBM33, PQBP1, KNTC1, DDOST, EIF2B1, SFPQ, CD79A, RPN2, NCAPH, EXOSC4, TIMM23, SART1, NDUFB4, TSEN34, TFIP11, SNRNP70, MED18, PALB2, CIAPIN1, CHORDC1,
CEBPZ, PTPMT1, MED12, VMA12, RSL1D1, RNF40, EIF3H, ECSIT, PSMG3, AGPS, RPUSD4, COG5, HMGCR, MTPAP, ACTR1A, ZBTB17, RMP24, COA3, GOSR2, ZNHIT2, RNPC3, SKA3, SRSF11, SELENOI, SPCS2,
PELP1, MRPL36, PI4KB, CEP192, MNT, ELP5, ATP5MF-PTCD1, ELL, NUDCD3, UROS, DDX23, SEC13, UBE2T, EP400, MVK, SDHAF2, HUS1, EAPP, ADAT3, DDX24, DDA1, XRCC1, CTU2, PSMC4, TANGO6,
ARGLU1, HAUS5, DROSHA, VPS72, PDCD7, PPRC1, GINS4, CDK12, NDUFAF3, NAA35, RBBP8, CLASRP, ZNHIT3, STUB1, POLR1G, NAA30, MIS18BP1, URB1, GTF3A, RBM19, TEN1, H3C8, MRPS26, FOXO1, ARID2,
NSMCE1, DHX37, NDUFA9, ZNF830, MAD2L1BP, NOPCHAP1, BPTF, TRNT1, TSEN54, MSL1, TAF10, PRMT5, BTAF1, NOP53, PTCD3, NUDT5, MEPCE, TTI2, VPS33A, POLR3C, FDX2, TMEM185A, CCDC12, LAMTOR2, MCM5,
TUBGCP3, LSG1, RABGGTA, LIN52, VPS53, MED30, LENG1, COPZ1, ISCA2, TUBGCP6, SCYL1, NR2C2AP, CHD8, INTS1, MED9, SERBP1, SETD2, NUCLEOLIN, RPL36AL, USE1, GEMIN2, CFDP1, SLC25A32, MRPL14, NCAPG2,
BCL2L1, DHX30, ESCO2, PPP1R10, SRRM1, GIGYF2, MED17, ANKRD11, CIRSR, PAXBP1, TUBGCP5, TMED10, GPI, SGF29, MED19, LEO1, EXOC3, RANBP3, DPH6, DIDO1, CYC1, PHAX, OTUD5, MYBL2, RRP9,
ZNF335, INTS5, GTF2F1, DPF2, FDFT1, TTF1, GTF3C1, RRP36, DYNLL1, PIK3R4, PDXK, LRPPRC, TIMM29, GLRX3, THOC6, STK40, DPH1, NUP50, NUP62, MEN1, AHCYL1, MRPS2, SNAPC5, TXN, CCNF,
PAM16, RABIF, EBNA1BP2, RIC1, MRPL15, UTP11, GTPBP8, EXOSC3, RRS1, FCHO1, SRPRA, CNOT2, INTS2, RPF1, CXXC1, SKP2, LEF1, ZNF622, SHQ1, ZNF217, TAF5, YPEL5, SDHAF1, EFR3A, COA4,
IGLL1, SLIRP, BAP1, RAMAC, NSUN4, RBM42, THOC5, ACIN1, NOL8, G6PD, VPS39, USP36, PCM1, CAMLG, BRIP1, AATF, MRPS22, ATAD5, IPO9, TRAF2, DDX42, EXOC8, MRPL49, MED24, COPS6,
NDUFA6, POLG2, FAF2, NBAS, WDR7, SLC7A6OS, MRPL19, SEC63, COG8, BUD13, SETD1B, CD79B, ZMAT5, NDUFB2, KAT2A, ATXN2L, TIMCC, DNAJC9, ANAPC11, MAD1L1, CDK13, KDM8, CDK10, QRICH1, UBE2C,
CHKA, TGFBRAP1, WNK1, TMEM131L, NPRL2, TBC1D4, TP53, ADAM10, STK38
